# Implicated Epilepsy Hippocampi Orai1 GSE138370 1

Organism: Mus musculus
Source: Enrichr library RNAseq Automatic GEO Signatures Mouse
Set type: genes differentially expressed between conditions of a GEO RNA-seq study

Up-regulated or higher (250):
1110065P20Rik, 1500011B03Rik, Aagab, Abhd8, Acrbp, Adam8, Adck5, Adra2c, Agap3, Ahsa2, AI846148, Ak4, Amh, Aprt, Asphd2, Atp5if1, B4galnt1, B4galt5, Banp, Bloc1s2, Bop1, Btg1, Cacnb3, Caly, Camkk1,
Cbfa2t3, Ccdc12, Ccdc22, Ccdc85b, Ccnjl, Cdkn2d, Cfp, Chst1, Chtf8, Ciz1, Clip2, Clpp, Crcp, Crip3, Crlf1, Csnk1g2, Ctxn1, Dact3, Dbx2, Ddit3, Deaf1, Dedd2, Derl3, Dmtn, Dnase1l2,
Dpysl4, Dtx1, Eef1d, Egln2, Ehbp1l1, Ehd1, Eif3f, Eif3k, Eno1b, Epn1, Ercc2, Erp29, Faap100, Fam163b, Fam171a2, Fam193b, Fam43b, Fbxo31, Fdx2, Fdxr, Frat2, Gdap1l1, Gfra4, Ggt7, Gins2,
Gm10275, Gm10709, Gm12895, Gm12896, Gm13841, GM15662, Gm20547, Gm20605, Gm28437, GM42742, Gm8210, Gm9843, Gmip, Gpc1, Gpr68, Gprin1, Grcc10, Grik5, Gtpbp6, Hes1, Hes5, Irf9, Jpt1, Elk1, Kctd2,
Kctd6, Kmt5a, Lars2, Sap25, Lrrc45, Ly6h, Lzts3, Mapk7, Marcksl1, Matk, Maz, Misp, Mllt1, Mmp24, Mrpl28, Mtfp1, Mtmr4, Mycl, Napa, Neurod2, Nfil3, Nkd2, Nol4l, Nprl2, Nptx1,
Nr2f6, Nup62, Ogfr, Olfm1, Orai1, Orai3, Otub2, Oxtr, Palm, Pcbp4, Pcsk1n, Pcyt2, Pde9a, Pfdn5, Phf23, Phyhip, Pim2, Plekhg5, Plekhm1, Plod3, Plppr2, Pop5, Prdm5, Prkab2, Prpsap1,
Prxl2b, Ptov1, Pygo2, Rab40c, Rack1, Rex1bd, Rfxap, Rilpl1, Rnf112, Rnf208, Rnpepl1, RP23-402O17.1, Rpl10a, Rpl11, Rpl13a, Rpl14, Rpl18, Rpl21, Rpl24, Rpl26, Rpl27a, Rpl28-ps1, Rpl29, Rpl31, Rpl32,
Rpl34-ps1, Rpl36al, Rpl37, Rpl37a, Rpl37rt, Rpl38, Rpl41, Rpl6, Rpl8, Rps10, Rps15, Rps17, Rps19bp1, Rps2-ps10, Rps21, Rps26, Rps4x, Rps5, Rps7-ps3, Rps9, Rtn4r, Rundc3a, Sema4g, Semp2l1, Sgsm2,
Sh3bp1, Sh3glb2, Shfl, Shkbp1, Shmt2, Slc17a7, Slc27a3, Slc30a3, Sox21, Src, Srprb, Srrm3, Ssna1, Stat2, Stk32c, Stoml1, Stx1a, Syt17, Tbc1d22a, Tcea2, Telo2, Thop1, Thra, Thy1, Tincr,
Tlcd3b, Tle5, Tm6sf2, Tmem145, Tmem191, Tmem198, Tmem214, Tnfrsf25, Tnk2, Trabd, Trim46, Uba52rt, Ube2g2, Ube2v1, Uck1, Upf1, Uqcc2, Usf1, Vwa3b, Wdtc1, Xbp1, Zdhhc16, Zdhhc18, Zfp444, Zmym1

Down-regulated or lower (250):
Aass Abca4 Abca5 Abhd18 Abhd2 Acacb Acap2 Ace Ackr4 Adgrl3 AI593442 Akap9 Alkbh8 Ankrd12 Antxr1 Aox1 Aqp1 Arap2 Arhgap5 Atp10d Atp11c Atp7a Baiap2l1 BC067074 C030048H21Rik
Ca12 Cab39l Cacnb4 Catspere2 Ccdc39 Cd55 Cd59a Cdh3 Cdkl5 Cfap43 Cfap44 Cfap61 Cgnl1 Chm Cldn1 Cldn2 Clic6 Cltrn Cndp1 Cnksr2 Col4a3 Col4a4 Col8a1 Col8a2 Col9a3
Cpt1a Cpxm2 Crispld1 Cul4b Dchs2 Dennd5b Dipk2a Dnah7b Dnai4 Drc7 Dusp16 Dzip3 Ecrg4 Lbp Elapor2 Elovl7 Emb Enpp2 Ephx1 Epn3 Esrrg Ezr F5 Fap Fbxl4
Fhad1 Fhl2 Flrt2 Folr1 Frem1 Frmpd4 Frrs1l Fzd4 Gabrb2 Gas6 Gask1b Glb1l2 Gm21769 Gpr137c Gpr22 Gria2 Grm5 Gsk3b Hdac9 Hectd2 Hecw2 Heg1 Hnrnpll Htr2c Hyal1
Igfbp2 Il17re Ints2 Intu Iqub Itgb2l Itpripl1 Kcna4 Kcnb2 Kcne2 Kcnh7 Kcnj13 Kcnv1 Kdm5a Kl Klf9 Klhdc7a Krt18 Krt8 Lama5 Lcor Lmbrd1 Lmbrd2 Lmx1a Lnpep
Lratd2 Lrrc23 Lrriq1 Ltc4s Luzp2 Man1a Man2a1 Pcm1 Mbtps2 Mdfic Megf9 Mest Mfrp Mmut Mrs2 Msx1 mt-Nd4l mt-Nd5 Mycbpap Myo5c Myo7a Nat8f3 Nek5 Nid2 Ntn4
Oca2 Otx2 Parp4 Pcolce2 Pdpr Phactr2 Piezo1 Pigg Pikfyve Pla2g5 Plppr4 Pon3 Prlr Prps2 Ranbp2 Rapgef6 Rasa1 Rasal2 Rbm25 Rbm47 Rdh5 Samd5 Scara5 Scn1a Scn2a
Scrn3 Secisbp2l Sema3f Senp5 Sfrp1 Sgk3 Sgms2 Sh3d19 Slc12a2 Slc16a2 Slc23a2 Slc24a1 Slc28a3 Slc2a12 Slc31a1 Slc37a2 Slc39a12 Slc4a2 Slc4a5 Slit2 Smc5 Smpdl3a Sntb1 Son Sorbs1
Sostdc1 Sowahc Spag16 Spint2 Sptlc3 St6galnac2 Steap1 Steap2 Stk39 Strip2 Stxbp5l Sulf1 Tbc1d9 Tbcel Tc2n Tet2 Tfrc Thrb Tmem132c Tmem184a Tmem237 Tmem72 Tmem98 Tmprss11a Tmtc1
Tnfaip8l3 Tpp2 Trpm3 Trpv4 Ttc39b Ttr Ubr1 Ubr3 Ubxn2a Usp9x Vldlr Wdr72 Wdr86 Wfdc2 Xkr4 Xpo1 Zbed6 Zc3h6 Zeb2 Zfhx4 Zfp281 Zfp46 Zfp608 Zfp871 Zkscan8

Study: GSE138370
